GSK-923295
Homo sapiens, Enrichr library LINCS L1000 Chem Pert Consensus Sigs

Set type: genes differentially expressed after treatment with a drug or compound
Resource: https://maayanlab.cloud/sigcom-lincs/#/Download

Up-regulated or higher (244):
COTL1, IFNG, DKK1, DPYD, UBE2S, CXCL3, PDGFRA, DSP, EIF2S3, EIF3A, EYA2, CDH3, ANXA10, RGS4, MT1H, CTDSPL, ACTN1, IPO7, ARPP19, LEF1, RHOB, PEBP1, SMYD2, SDF2L1, FCN1,
S100A12, PRSS21, TEX10, SNRPF, IGSF6, MT1F, PRR7, LMO4, KRT7, GABRP, TARBP1, AURKA, SMC1A, OAT, ZNF721, GRB7, EIF5A, BRD2, HSP90AA1, PAQR6, MT1X, CD8A, HLA-DQA1, LCN2, P2RY13,
RPL14, GALNT3, ATP5MC1, SNRPD1, GZMB, LY75, MUC16, LCP2, CST7, KIF20A, TCN1, XCL1, STEAP1, CD59, EIF3I, EDNRB, KLRK1, PSMB2, ANXA11, ATP8B1, CD83, COG7, AKAP12, TOMM20, KIF14,
FERMT1, FYB1, AMD1, SNCA, JMJD6, RNASE6, MSRA, MT1HL1, AKIRIN1, PSTPIP2, COCH, RARRES1, SELL, PPA1, NFATC3, KPNA2, RPL36, CPS1, MIF, MNDA, TARP, USP7, SLC4A4, TLR4, MT1G,
NES, EFNB2, GOLGA8A, SGPP1, MARCKS, FGR, IKZF1, ARMCX2, TMC5, NKX3-1, CXCL1, AP2M1, OLFM4, DUOX2, SLC6A14, CCNB1, P2RX5, ARL4A, RSRP1, MRPS16, AK4, EFHD2, ADD3, LASP1, PTP4A2,
UQCRH, TRIB2, GRB2, ANXA3, CD40, GALC, RSL1D1, MARCKSL1, SOX17, NSA2, RHOC, GZMA, ALDH1A3, FGL2, PLBD1, MED1, NME1, CXCL8, CD3D, EPCAM, RFK, DUSP2, MECOM, CXADR, KLRC3,
GIMAP4, PHLDA1, GPM6B, RNF167, TWF1, TGFA, NOP56, PALLD, NEFH, TM9SF3, FRAT2, CMC2, CSAD, SORD, PLOD2, ALDH1A2, YRDC, PTGER2, BMP4, PLK2, HHEX, SERPINA1, OXA1L, CD69, SKAP1,
PDIA3, COX4I1, DPH2, HSPD1, EIF1AX, SNRPE, GLIPR1, ALCAM, PODXL, BCL2A1, CYP1B1, VNN2, GPR65, TCF7, TESC, BASP1, UTP14A, IMPDH2, ENC1, ANXA1, NRP1, NTS, SMURF2, MT2A, LCK,
MT1E, TUBB2A, TFF1, KCTD12, IQGAP2, TRAPPC3, NPM3, ATP5IF1, ADRB2, SERPINB1, PSMD4, SCG5, MPPED2, PHLDA2, RRS1, TBCA, WSB2, GSDMB, RAB5C, NUDT4, PCSK1N, NR2F1, ALB, LTF, CKS2,
ECI2, PTRH2, HNMT, MCTP1, ATP8A1, TSPAN8, CFAP20, SPOCK1, ATP5MC2, CXCL5, PTPRN2, PDSS1, BCCIP, CLEC11A, PIP4K2A, CDC20, GPR18, PRKCQ, IER5

Down-regulated or lower (249):
HPGD, FAM114A1, CKB, NUPR1, CLEC3B, FBLN1, SPP1, AMIGO2, TCF4, TSPAN13, TNNC1, PGRMC2, SLC38A2, PRPF4, ITIH5, ITGA8, PFKFB3, INSIG1, MET, GNA15, PTPN13, WASHC5, SLC38A1, ADIRF, CPB1,
TSC22D1, SDC4, NDRG1, PLXNB2, COL5A2, THBS4, WWC3, SIK1, FGFR3, EHD2, FRZB, PTPN3, SLURP1, ASS1, SQLE, SCEL, MGLL, AQP1, TACC2, RTN2, CEBPA, SREBF2, NIT1, MMP1, ZHX2,
FAM13A, FABP7, TMEM45A, AGT, SNX7, ZSCAN18, CAPG, AKR1C2, ACAT2, THBS2, FADS2, ZBTB18, PPL, NR0B1, ANGPTL2, DHCR7, SPRR1B, AHNAK2, SPARC, LY6D, RAB38, MMP2, DCN, MN1, IGSF3,
TXNDC9, TNS1, ELOVL4, HDAC5, PMM2, LRRC1, MTCL1, ELN, RABAC1, GALNT14, LGALS3, ASPN, GNAI1, RSAD2, AKR1B10, SC5D, BSG, SLPI, MEF2C, PXDN, MAGED1, COBLL1, HMOX1, TNFRSF11B, IFNGR1,
RPS4Y1, NSDHL, MFAP4, RETREG1, MSMO1, MCM6, CTSA, P3H2, HSPB3, TENT4A, RBPMS, LEPROTL1, SIAH2, CHAC1, EEF1A2, FUT1, VIM, ATP2A3, ADGRG6, MOXD1, PPP2R3A, AEBP1, MMP13, PAFAH1B1, PPP1R3C,
EZR, CEACAM6, UCP2, DAPK1, AKR1C1, CPA3, DPP4, IL3RA, SMYD3, CA2, TTC39A, LRRC15, S100A8, FBLN2, MYO6, SPRR1A, TIMP3, IMPA2, IFITM1, SVIL, FGFBP1, SCGB1A1, MB, MYLK, COMP,
PKD2, DDX3Y, NPTX2, SCD, CADM1, TGM1, PTPRD, TNS3, HBB, PDGFRL, NR4A1, TFPI2, ATP9A, PLEKHM1, EIF1AY, FADS1, RELB, PTP4A3, HMGCS1, CD44, SHB, LYZ, CBS, MX1, LPIN1,
SDC1, SPRR2B, LUM, DSC1, MAP7, CNPY3, PMM1, PANK3, WWTR1, XPO7, TNNT1, DEPP1, KCNS3, CALML5, AK1, ANK2, FLRT3, SLC24A3, SLC6A8, MALL, MYO1D, EMP2, CRYAB, FRY, HSPB8,
LAT2, ATF3, SOD3, SLC30A1, PLEKHA5, CLCA2, CD99, SGCE, SCNN1A, NNMT, UGT2B17, KDM5D, TRIB3, FIS1, PAPSS2, RARRES2, BICC1, EGLN3, DNAJA3, EXPH5, GNG11, TUFT1, VCAM1, SETBP1, DYNLT1,
EPHX3, EGFL6, GSTM3, CARMIL1, SLC3A1, STK10, CYB5A, LY6E, NAV2, TES, CYB5R2, S100A7, KRT6A, CST6, MFGE8, BCAM, DPYSL3, GPNMB, ABCA3, E2F2, NDNF, STAP2, HOOK1, MTRR
